# Carbidopa (monohydrate)_RKO

Organism: Homo sapiens
Source: Harmonizome dataset Tahoe Therapeutics Tahoe 100M Perturbation Atlas
Set type: drug perturbation
Association: gene-drug perturbation associations by differential expression of gene following drug perturbation
Measurement: gene expression by RNA-seq

Carbidopa (monohydrate) perturbation in RKO cell line (Tahoe Therapeutics)

Increased expression (100):
- ELL2 (elongation factor for RNA polymerase II 2)
- ZEB1 (zinc finger E-box binding homeobox 1)
- SMYD3 (SET and MYND domain containing 3)
- ZNF292 (zinc finger protein 292)
- EGLN1 (egl-9 family hypoxia inducible factor 1)
- GBE1 (1,4-alpha-glucan branching enzyme 1)
- PRELID2 (PRELI domain containing 2)
- P4HA1 (prolyl 4-hydroxylase subunit alpha 1)
- EIF2AK2 (eukaryotic translation initiation factor 2 alpha kinase 2)
- SPAG9 (sperm associated antigen 9)
- C2CD2 (C2 calcium dependent domain containing 2)
- OGA (O-GlcNAcase)
- USP34 (ubiquitin specific peptidase 34)
- MAP4K5 (mitogen-activated protein kinase kinase kinase kinase 5)
- NAV3 (neuron navigator 3)
- UBA6 (ubiquitin like modifier activating enzyme 6)
- ANKIB1 (ankyrin repeat and IBR domain containing 1)
- USP3 (ubiquitin specific peptidase 3)
- STAT1 (signal transducer and activator of transcription 1)
- COG5 (component of oligomeric golgi complex 5)
- RIGI (RNA sensor RIG-I)
- UBR5 (ubiquitin protein ligase E3 component n-recognin 5)
- RNF24 (ring finger protein 24)
- ATP11B (ATPase phospholipid transporting 11B (putative))
- SIPA1L1 (signal induced proliferation associated 1 like 1)
- NBAS (NBAS subunit of NRZ tethering complex)
- RAB18 (RAB18, member RAS oncogene family)
- TRPC4AP (transient receptor potential cation channel subfamily C member 4 associated protein)
- LRRC8C (leucine rich repeat containing 8 VRAC subunit C)
- HSP90B1 (heat shock protein 90 beta family member 1)
- ADAM17 (ADAM metallopeptidase domain 17)
- YEATS2 (YEATS domain containing 2)
- YAP1 (Yes1 associated transcriptional regulator)
- CERT1 (ceramide transporter 1)
- ANO6 (anoctamin 6)
- KDM7A (lysine demethylase 7A)
- VPS13C (vacuolar protein sorting 13 homolog C)
- PNPT1 (polyribonucleotide nucleotidyltransferase 1)
- VPS13B (vacuolar protein sorting 13 homolog B)
- SERPINE1 (serpin family E member 1)
- NUP58 (nucleoporin 58)
- CAPN7 (calpain 7)
- UPP1 (uridine phosphorylase 1)
- AKAP9 (A-kinase anchoring protein 9)
- CDK17 (cyclin dependent kinase 17)
- MX1 (MX dynamin like GTPase 1)
- SUCO (SUN domain containing ossification factor)
- EHMT1 (euchromatic histone lysine methyltransferase 1)
- MAST4 (microtubule associated serine/threonine kinase family member 4)
- DDX60L (DExD/H-box 60 like)
- CDC27 (cell division cycle 27)
- ZMYM2 (zinc finger MYM-type containing 2)
- MAPKAP1 (MAPK associated protein 1)
- SCAF8 (SR-related CTD associated factor 8)
- PHC3 (polyhomeotic homolog 3)
- MAP3K2 (mitogen-activated protein kinase kinase kinase 2)
- NEK7 (NIMA related kinase 7)
- AP3B1 (adaptor related protein complex 3 subunit beta 1)
- LRBA (LPS responsive beige-like anchor protein)
- FMNL2 (formin like 2)
- ACTR2 (actin related protein 2)
- ZNFX1 (zinc finger NFX1-type containing 1)
- ITGB1 (integrin subunit beta 1)
- GSK3B (glycogen synthase kinase 3 beta)
- PIAS1 (protein inhibitor of activated STAT 1)
- ARHGEF12 (Rho guanine nucleotide exchange factor 12)
- RNF19A (ring finger protein 19A, RBR E3 ubiquitin protein ligase)
- PREPL (prolyl endopeptidase like)
- CAPN2 (calpain 2)
- VPS13A (vacuolar protein sorting 13 homolog A)
- ETS1 (ETS proto-oncogene 1, transcription factor)
- SCYL2 (SCY1 like pseudokinase 2)
- PAWR (pro-apoptotic WT1 regulator)
- FRMD4A (FERM domain containing 4A)
- SLC6A4 (solute carrier family 6 member 4)
- FHL2 (four and a half LIM domains 2)
- NFKB1 (nuclear factor kappa B subunit 1)
- TMED5 (transmembrane p24 trafficking protein 5)
- MYSM1 (Myb like, SWIRM and MPN domains 1)
- WAC (WW domain containing adaptor with coiled-coil)
- ARID4B (AT-rich interaction domain 4B)
- RASA2 (RAS p21 protein activator 2)
- COG6 (component of oligomeric golgi complex 6)
- SYNE2 (spectrin repeat containing nuclear envelope protein 2)
- CREB1 (cAMP responsive element binding protein 1)
- CAPRIN2 (caprin family member 2)
- SCAF11 (SR-related CTD associated factor 11)
- GAPVD1 (GTPase activating protein and VPS9 domains 1)
- NIPBL (NIPBL cohesin loading factor)
- MTR (5-methyltetrahydrofolate-homocysteine methyltransferase)
- NF1 (neurofibromin 1)
- WWOX (WW domain containing oxidoreductase)
- PIK3C2A (phosphatidylinositol-4-phosphate 3-kinase catalytic subunit type 2 alpha)
- ADAR (adenosine deaminase RNA specific)
- PRKRIP1 (PRKR interacting protein 1)
- CORO1C (coronin 1C)
- SCARB2 (scavenger receptor class B member 2)
- SBF2 (SET binding factor 2)
- NEMF (nuclear export mediator factor)
- BRAF (B-Raf proto-oncogene, serine/threonine kinase)

Decreased expression (100):
- MT2A (metallothionein 2A)
- RPS6 (ribosomal protein S6)
- ABL2 (ABL proto-oncogene 2, non-receptor tyrosine kinase)
- HSP90AB1 (heat shock protein 90 alpha family class B member 1)
- HDAC9 (histone deacetylase 9)
- FTL (ferritin light chain)
- TMSB10 (thymosin beta 10)
- RPL12 (ribosomal protein L12)
- HSP90AA1 (heat shock protein 90 alpha family class A member 1)
- FRMD6 (FERM domain containing 6)
- RPL11 (ribosomal protein L11)
- RPS3 (ribosomal protein S3)
- SEMA3A (semaphorin 3A)
- PABPC1 (poly(A) binding protein cytoplasmic 1)
- RPL8 (ribosomal protein L8)
- RPLP1 (ribosomal protein lateral stalk subunit P1)
- ENO1 (enolase 1)
- LOC112694756 (uncharaterized LOC112694756)
- ENO2 (enolase 2)
- RPL7 (ribosomal protein L7)
- IARS1 (isoleucyl-tRNA synthetase 1)
- HMGA1 (high mobility group AT-hook 1)
- EGR1 (early growth response 1)
- NABP1 (nucleic acid binding protein 1)
- RPL23 (ribosomal protein L23)
- CALD1 (caldesmon 1)
- RPL26 (ribosomal protein L26)
- RPS19 (ribosomal protein S19)
- TXNRD1 (thioredoxin reductase 1)
- RPL13A (ribosomal protein L13a)
- RPLP2 (ribosomal protein lateral stalk subunit P2)
- RPS8 (ribosomal protein S8)
- EEF2 (eukaryotic translation elongation factor 2)
- RPL7A (ribosomal protein L7a)
- RPL35A (ribosomal protein L35a)
- EIF1 (eukaryotic translation initiation factor 1)
- RPL37A (ribosomal protein L37a)
- ACTG1 (actin gamma 1)
- TPT1 (tumor protein, translationally-controlled 1)
- RPL30 (ribosomal protein L30)
- TTR (transthyretin)
- RPS29 (ribosomal protein S29)
- NPM1 (nucleophosmin 1)
- GAPDH (glyceraldehyde-3-phosphate dehydrogenase)
- TRIO (trio Rho guanine nucleotide exchange factor)
- RPL36 (ribosomal protein L36)
- EIF4G3 (eukaryotic translation initiation factor 4 gamma 3)
- RPL17-C18orf32 (RPL17-C18orf32 readthrough)
- PGK1 (phosphoglycerate kinase 1)
- PFN1 (profilin 1)
- TIMP1 (TIMP metallopeptidase inhibitor 1)
- EEF1D (eukaryotic translation elongation factor 1 delta)
- RPL9 (ribosomal protein L9)
- RPS21 (ribosomal protein S21)
- RPL32 (ribosomal protein L32)
- RPS13 (ribosomal protein S13)
- RACK1 (receptor for activated C kinase 1)
- BRD2 (bromodomain containing 2)
- HNRNPA1 (heterogeneous nuclear ribonucleoprotein A1)
- RPL10A (ribosomal protein L10a)
- POTEF (POTE ankyrin domain family member F)
- S100A2 (S100 calcium binding protein A2)
- JMJD1C (jumonji domain containing 1C)
- RPL34 (ribosomal protein L34)
- RPS23 (ribosomal protein S23)
- HNRNPU (heterogeneous nuclear ribonucleoprotein U)
- RPL35 (ribosomal protein L35)
- RPLP0 (ribosomal protein lateral stalk subunit P0)
- RPS12 (ribosomal protein S12)
- RPS4X (ribosomal protein S4 X-linked)
- HERC4 (HECT and RLD domain containing E3 ubiquitin protein ligase 4)
- PPP1R15A (protein phosphatase 1 regulatory subunit 15A)
- PTMA (prothymosin alpha)
- DIAPH3 (diaphanous related formin 3)
- RPL19 (ribosomal protein L19)
- MTHFD1L (methylenetetrahydrofolate dehydrogenase (NADP+ dependent) 1 like)
- TMBIM6 (transmembrane BAX inhibitor motif containing 6)
- SSR3 (signal sequence receptor subunit 3)
- RPL27A (ribosomal protein L27a)
- RPL31 (ribosomal protein L31)
- LDHB (lactate dehydrogenase B)
- RPS14 (ribosomal protein S14)
- HSPA9 (heat shock protein family A (Hsp70) member 9)
- NUFIP2 (nuclear FMR1 interacting protein 2)
- BLZF1 (basic leucine zipper nuclear factor 1)
- ERBIN (erbb2 interacting protein)
- FLNB (filamin B)
- RPS27A (ribosomal protein S27a)
- NUCKS1 (nuclear casein kinase and cyclin dependent kinase substrate 1)
- RBM25 (RNA binding motif protein 25)
- MCTP1 (multiple C2 and transmembrane domain containing 1)
- LAMB3 (laminin subunit beta 3)
- SAMD4A (sterile alpha motif domain containing 4A)
- CANX (calnexin)
- RPS16 (ribosomal protein S16)
- HNRNPC (heterogeneous nuclear ribonucleoprotein C)
- IQCJ-SCHIP1 (IQCJ-SCHIP1 readthrough)
- HNRNPK (heterogeneous nuclear ribonucleoprotein K)
- RPL28 (ribosomal protein L28)
- SLC25A3 (solute carrier family 25 member 3)
